# Gallic acid (hydrate)_HCT15

Organism: Homo sapiens
Source: Harmonizome dataset Tahoe Therapeutics Tahoe 100M Perturbation Atlas
Set type: drug perturbation
Association: gene-drug perturbation associations by differential expression of gene following drug perturbation
Measurement: gene expression by RNA-seq

Gallic acid (hydrate) perturbation in HCT15 cell line (Tahoe Therapeutics)

Increased expression (100):
- HSP90B1 (heat shock protein 90 beta family member 1)
- TPT1 (tumor protein, translationally-controlled 1)
- HSP90AB1 (heat shock protein 90 alpha family class B member 1)
- HSPA5 (heat shock protein family A (Hsp70) member 5)
- CANX (calnexin)
- ERRFI1 (ERBB receptor feedback inhibitor 1)
- NPM1 (nucleophosmin 1)
- ENO1 (enolase 1)
- KRT18 (keratin 18)
- ARL6IP1 (ARL6 interacting reticulophagy regulator 1)
- PGK1 (phosphoglycerate kinase 1)
- HNRNPH1 (heterogeneous nuclear ribonucleoprotein H1)
- AHNAK (AHNAK nucleoprotein)
- MT2A (metallothionein 2A)
- EZR (ezrin)
- HSP90AA1 (heat shock protein 90 alpha family class A member 1)
- CCDC47 (coiled-coil domain containing 47)
- ARHGAP5 (Rho GTPase activating protein 5)
- CALM2 (calmodulin 2)
- RPL26 (ribosomal protein L26)
- AKAP12 (A-kinase anchoring protein 12)
- EIF3A (eukaryotic translation initiation factor 3 subunit A)
- BZW1 (basic leucine zipper and W2 domains 1)
- RSL1D1 (ribosomal L1 domain containing 1)
- PHF3 (PHD finger protein 3)
- FTL (ferritin light chain)
- PLAUR (plasminogen activator, urokinase receptor)
- EPCAM (epithelial cell adhesion molecule)
- RPL23 (ribosomal protein L23)
- PJA2 (praja ring finger ubiquitin ligase 2)
- SERINC1 (serine incorporator 1)
- TMF1 (TATA element modulatory factor 1)
- SF3B2 (splicing factor 3b subunit 2)
- LDHA (lactate dehydrogenase A)
- RPL4 (ribosomal protein L4)
- COPB1 (coat protein complex I subunit beta 1)
- RAD21 (RAD21 cohesin complex component)
- CSDE1 (cold shock domain containing E1)
- ITPRID2 (ITPR interacting domain containing 2)
- PRRC2C (proline rich coiled-coil 2C)
- CENPF (centromere protein F)
- PPP1R15A (protein phosphatase 1 regulatory subunit 15A)
- RPS3 (ribosomal protein S3)
- RAD50 (RAD50 double strand break repair protein)
- HMGB2 (high mobility group box 2)
- GOLGB1 (golgin B1)
- CALR (calreticulin)
- LMAN1 (lectin, mannose binding 1)
- PDIA4 (protein disulfide isomerase family A member 4)
- KIF5B (kinesin family member 5B)
- YWHAZ (tyrosine 3-monooxygenase/tryptophan 5-monooxygenase activation protein zeta)
- ITSN2 (intersectin 2)
- RRBP1 (ribosome binding protein 1)
- HSPA8 (heat shock protein family A (Hsp70) member 8)
- PAPOLA (poly(A) polymerase alpha)
- CEP350 (centrosomal protein 350)
- CLIP1 (CAP-Gly domain containing linker protein 1)
- CAVIN1 (caveolae associated protein 1)
- SERPINB1 (serpin family B member 1)
- TPR (translocated promoter region, nuclear basket protein)
- GFPT1 (glutamine--fructose-6-phosphate transaminase 1)
- TOP2A (DNA topoisomerase II alpha)
- ITGB1 (integrin subunit beta 1)
- ANKRD36 (ankyrin repeat domain 36)
- MCFD2 (multiple coagulation factor deficiency 2, ER cargo receptor complex subunit)
- NUSAP1 (nucleolar and spindle associated protein 1)
- SET (SET nuclear proto-oncogene)
- KDM3A (lysine demethylase 3A)
- EPRS1 (glutamyl-prolyl-tRNA synthetase 1)
- CALCOCO2 (calcium binding and coiled-coil domain 2)
- SYNE2 (spectrin repeat containing nuclear envelope protein 2)
- CALM1 (calmodulin 1)
- HNRNPU (heterogeneous nuclear ribonucleoprotein U)
- GNAI3 (G protein subunit alpha i3)
- TMED2 (transmembrane p24 trafficking protein 2)
- DYNC1LI2 (dynein cytoplasmic 1 light intermediate chain 2)
- DIS3 (DIS3 exosome endoribonuclease and 3'-5' exoribonuclease)
- DPEP2 (dipeptidase 2)
- RPL37A (ribosomal protein L37a)
- NAMPT (nicotinamide phosphoribosyltransferase)
- SMIM14 (small integral membrane protein 14)
- FN1 (fibronectin 1)
- IRF3 (interferon regulatory factor 3)
- SMARCA5 (SNF2 related chromatin remodeling ATPase 5)
- YBX3 (Y-box binding protein 3)
- LMO7 (LIM domain 7)
- ARF1 (ARF GTPase 1)
- PDXK (pyridoxal kinase)
- GRSF1 (G-rich RNA sequence binding factor 1)
- PCMT1 (protein-L-isoaspartate (D-aspartate) O-methyltransferase)
- THRAP3 (thyroid hormone receptor associated protein 3)
- ZC3H11A (zinc finger CCCH-type containing 11A)
- HADHA (hydroxyacyl-CoA dehydrogenase trifunctional multienzyme complex subunit alpha)
- RPL7L1 (ribosomal protein L7 like 1)
- SRP14 (signal recognition particle 14)
- ZNF106 (zinc finger protein 106)
- MYSM1 (Myb like, SWIRM and MPN domains 1)
- ZMYND8 (zinc finger MYND-type containing 8)
- RPL12 (ribosomal protein L12)
- TAF7 (TATA-box binding protein associated factor 7)

Decreased expression (100):
- GAPDH (glyceraldehyde-3-phosphate dehydrogenase)
- FAT1 (FAT atypical cadherin 1)
- NDRG1 (N-myc downstream regulated 1)
- PABPC1 (poly(A) binding protein cytoplasmic 1)
- PKM (pyruvate kinase M1/2)
- IMMP2L (inner mitochondrial membrane peptidase subunit 2)
- P4HB (prolyl 4-hydroxylase subunit beta)
- GBE1 (1,4-alpha-glucan branching enzyme 1)
- EGR1 (early growth response 1)
- POTEF (POTE ankyrin domain family member F)
- NFAT5 (nuclear factor of activated T cells 5)
- LRBA (LPS responsive beige-like anchor protein)
- FTH1 (ferritin heavy chain 1)
- RPS6 (ribosomal protein S6)
- AGAP1 (ArfGAP with GTPase domain, ankyrin repeat and PH domain 1)
- PCBP2 (poly(rC) binding protein 2)
- PHLDA1 (pleckstrin homology like domain family A member 1)
- FHIT (fragile histidine triad diadenosine triphosphatase)
- KDM4C (lysine demethylase 4C)
- PTMA (prothymosin alpha)
- VEGFA (vascular endothelial growth factor A)
- MCL1 (MCL1 apoptosis regulator, BCL2 family member)
- POLR2A (RNA polymerase II subunit A)
- SLC2A3 (solute carrier family 2 member 3)
- CADPS (calcium dependent secretion activator)
- RAD51B (RAD51 paralog B)
- RBPJ (recombination signal binding protein for immunoglobulin kappa J region)
- ACTG1 (actin gamma 1)
- TBC1D22A (TBC1 domain family member 22A)
- EEF2 (eukaryotic translation elongation factor 2)
- EIF4G2 (eukaryotic translation initiation factor 4 gamma 2)
- LOC112694756 (uncharaterized LOC112694756)
- PFN1 (profilin 1)
- SLC2A1 (solute carrier family 2 member 1)
- ATXN1 (ataxin 1)
- HMGA1 (high mobility group AT-hook 1)
- FUS (FUS DNA/RNA binding protein)
- PIK3C2A (phosphatidylinositol-4-phosphate 3-kinase catalytic subunit type 2 alpha)
- SBF2 (SET binding factor 2)
- SCARB1 (scavenger receptor class B member 1)
- PRRC2B (proline rich coiled-coil 2B)
- SRSF3 (serine and arginine rich splicing factor 3)
- BRD4 (bromodomain containing 4)
- CTBP2 (C-terminal binding protein 2)
- BRD2 (bromodomain containing 2)
- HLA-A (major histocompatibility complex, class I, A)
- TAPBP (TAP binding protein)
- SLC38A2 (solute carrier family 38 member 2)
- DIAPH1 (diaphanous related formin 1)
- DLG1 (discs large MAGUK scaffold protein 1)
- WWOX (WW domain containing oxidoreductase)
- RPS15 (ribosomal protein S15)
- N4BP2L2 (NEDD4 binding protein 2 like 2)
- SCD (stearoyl-CoA desaturase)
- RHOA (ras homolog family member A)
- ARF4 (ARF GTPase 4)
- YEATS2 (YEATS domain containing 2)
- INTS6 (integrator complex subunit 6)
- RPS11 (ribosomal protein S11)
- PATJ (PATJ crumbs cell polarity complex component)
- SPINT2 (serine peptidase inhibitor, Kunitz type 2)
- PARD3 (par-3 family cell polarity regulator)
- HOXB3 (homeobox B3)
- SMARCA4 (SWI/SNF related BAF chromatin remodeling complex subunit ATPase 4)
- CNOT1 (CCR4-NOT transcription complex subunit 1)
- ZNF207 (zinc finger protein 207)
- PTEN (phosphatase and tensin homolog)
- RPL8 (ribosomal protein L8)
- FHIP1A (FHF complex subunit HOOK interacting protein 1A)
- PRELID2 (PRELI domain containing 2)
- VCL (vinculin)
- FRAS1 (Fraser extracellular matrix complex subunit 1)
- CCND1 (cyclin D1)
- ANKRD17 (ankyrin repeat domain 17)
- ANK3 (ankyrin 3)
- ITGB4 (integrin subunit beta 4)
- WAC (WW domain containing adaptor with coiled-coil)
- MED13L (mediator complex subunit 13L)
- FLNA (filamin A)
- WASF2 (WASP family member 2)
- METTL15 (methyltransferase 15, mitochondrial 12S rRNA N4-cytidine)
- PRKRIP1 (PRKR interacting protein 1)
- BIRC6 (baculoviral IAP repeat containing 6)
- CYB5R3 (cytochrome b5 reductase 3)
- BBX (BBX high mobility group box domain containing)
- CCNL1 (cyclin L1)
- LCOR (ligand dependent nuclear receptor corepressor)
- ANKRD11 (ankyrin repeat domain 11)
- ACTN4 (actinin alpha 4)
- SMG1 (SMG1 nonsense mediated mRNA decay associated PI3K related kinase)
- AGRN (agrin)
- FAF1 (Fas associated factor 1)
- LAMA5 (laminin subunit alpha 5)
- KRT8 (keratin 8)
- WWC2 (WW and C2 domain containing 2)
- SREBF2 (sterol regulatory element binding transcription factor 2)
- CUX1 (cut like homeobox 1)
- GSE1 (Gse1 coiled-coil protein)
- ATN1 (atrophin 1)
- SREBF1 (sterol regulatory element binding transcription factor 1)
